Organism: Homo sapiens
Source: CM4AI KOLF21J CRISPRi Gene Perturbation Atlas, Harmonizome

Up-regulated genes (266):
ABCA12, ABCA8, ACADM, ACER3, ACTL8, ADAD2, ADAM20, ADAM7, ADGRE3, AGAP6, AGPAT1, AKR1B15, ALDH1A1, ALDH6A1, ANKFN1, ANKK1, ANTXRL, ARMC3, ASB14, BAZ1B, BCL2L15, BHLHE40, BIN2, C10orf67, C17orf114,
C19orf67, C2orf66, C5, C9orf152, CARD6, CARNS1, CCDC74B, CD247, CD6, CD80, CD8B, CD93, CDC20, CHRNG, CLCF1, CLIP1, CLUL1, CNKSR3, COL15A1, COL19A1, CPNE6, CPO, CSNK2A2IP, CTSA, CXCL16,
CYGB, CYP2C18, DBI, DECR2, DEPP1, DHRS7C, DNAJB7, DUSP13B, E2F2, EBF4, EDNRA, EDRF1, EFCAB3, ELFN1, EMCN, EML2, ENPP6, EPCIP, EPN3, EPOP, ERVV-1, EVPLL, F2RL2, FAM107A, FAM124B,
FAM167B, FBXO47, FGF9, FGFBP2, FGR, FSD1, GABRR3, GARIN2, GARIN4, GATA2, GCM1, GDPD2, GJB5, GJC2, GJD2, GLIPR1L2, GOLGA6L4, GPR146, GSTM2, GSTT2, GUCY1A1, HEBP1, HIGD2B, HMGCR, HTR6,
HUS1B, IL11, IL12A, IL16, IMP4, INAFM1, INHBA, INPP5J, IPO4, IQCB1, ISL1, ITIH2, KCNH3, KCNK9, KCNRG, KIAA1755, KIF24, KLF17, KLK15, KLK5, LBR, LGALS4, LMNTD2, LMO1, LRG1,
LRRC10B, LRRC55, LRRC71, LRRC73, LY6L, MAFA, MAP3K7CL, MAPK11, MARS2, MEIKIN, MEIS2, MFAP4, MGAT4D, MILR1, MIP, MPHOSPH8, MPL, MPO, MPP4, MS4A4E, MYBPHL, MYLIP, NAALADL1, NAP1L5, NFIC,
NLRP7, NMUR2, NOTUM, NR4A2, NTRK2, NXPE1, OC90, OR10A2, OR13A1, OSTN, OTOP3, OXER1, P2RY11, PAX4, PAX8, PCDHGA9, PCYOX1L, PDC, PDZRN4, PEBP4, PENK, PGPEP1L, PHYHIPL, PIAS3, PKD2L1,
PKM, PLAC8L1, PLEKHA2, PLG, PMEPA1, PNLIPRP2, PNMA5, PPP1R14C, PRB1, PRM1, PROX2, PRPH2, PRSS33, PSD4, PSG9, PTPRH, PTTG2, RAB10, RABL2A, RAD21L1, RGPD4, RHCE, RHEX, RLF, RNF169,
RNF222, RP1L1, RPL41, RSPH10B, RUVBL2, RXFP3, SEL1L, SELP, SERINC4, SERPINA11, SERPINA12, SERPINB5, SGO2, SH2D1A, SH2D7, SHISA3, SHOX2, SIAH1, SLC13A1, SLC25A1, SLC37A3, SLC7A9, SLFN11, SMC1B, SMIM45,
SNAI2, SOX18, SPAG17, SPATA22, SPATA31F3, SPINK13, STK32A, SULT2A1, SVOP, TAS2R31, TBC1D3L, TBX3, TCAP, TEDDM1, TESPA1, TEX101, TEX38, TLR8, TMC3, TMEM229A, TMIGD3, TMOD1, TNFSF4, TRAF6, TRAPPC4,
TREH, TRIAP1, TRIM50, TRIM7, TTC36, TULP4, UBA7, UNC5CL, UQCRQ, VAV1, VGLL3, VWA3B, VWDE, WFDC6, ZGLP1, ZNF579

Silenced gene: ZNF429
